# Genes Changed In HDACi 106 Treated Vs Untreated Friedreich Ataxia Carrier Blood Cells GSE30933

Organism: Mus musculus
Source: Enrichr library HDSigDB Mouse 2021
Set type: gene signatures collected for Huntington's disease research
Resource: https://www.hdinhd.org/

Genes (1753):
A4galt Abca3 Abca7 Abcb10 Abce1 Abhd12 Abhd8 Abi1 Ablim1 Acacb Acadm Acadvl Accs Aco2 Acot10 Acot7 Acox1 Acp6 Acrbp Acsf2 Acsl1 Acta2 Actn4 Actr3 Actr6
Actr8 Acyp1 Adam15 Adam28 Adamts4 Adamts6 Adamtsl5 Adap1 Adarb1 Adck1 Adck5 Adcy4 Adgra2 Adgrl1 Adhfe1 Adi1 Adm2 Adora3 Adprh Adrb2 Aen Afg1l Ahdc1 Ahrr Ak1
Ak2 Ak3 Akap17b Akap7 Akap8l Aldh5a1 Aldh6a1 Aldoc Alg13 Alg5 Alg8 Alox5 Alpl Als2cl Alyreffm7 Amd1 Amdhd1 Amot Amt Anapc13 Ang6 Angptl6 Ankdd1a Ankrd55 Ankrd6
Ankzf1 Ano8 Anxa2 Ap1b1 Ap1g2 Ap3m2 Ap4b1 Apba3 Apbb3 Apobr Apoc1 Apoc2l Apool Arap3 Arglu1 Arhgap32 Arhgap33 Arhgap4 Arid3b Arl15 Arl2bp Arl3 Arl4a Arl6ip1 Armc10
Armc6 Armcx2 Armcx4 Arpin Arsb Asap3 Asb6 Asgr1 Asic3 Asns Asphd2 Asprv1 Atf5 Atg16l2 Atg7 Atl3 Atp23 Atp2a2 Atp2b4 Atp6ap1l Atp6v0a1 Atp6v0a2 Atp6v0e2 Atp6v1e2 Atp6v1f
Atp6v1h Atxn7l2 Avpi1 Axin2 Azi2 B4galnt4 B4galt3 B4galt4 B9d2 Baalc Baiap2l2 Baiap3 Banf1 Bank1 Baz1a Bcat2 Bccip Bckdha Bckdhb Bcl11a Bcl6 Bcl9 Bcorl1 Bet1l Bex3
Bicdl1 Bid Blnk Bloc1s5 Blvrb Blzf1 Bmerb1 Bmp2k Bmyc Bod1 Borcs6 Bpnt1 Bpnt2 Brat1 Brcc3 Bricd5 Bsdc1 Bspry Btbd1 Btk Btn2a2 C1qbp C1qc C1qtnf6 C1rl
Cacna1f Cacna2d3 Cadm1 Calm2 Calm3 Calr Caly Camk2n1 Canx Capn1 Capn11 Capn12 Capn3 Capn5 Caprin2 Card10 Card19 Card6 Card9 Casd1 Cast Cavin1 Cbx2 Cbx7 Ccdc106
Ccdc136 Ccdc14 Ccdc32 Ccdc34 Ccdc66 Ccdc88b Ccl2 Ccl3 Ccm2l Ccnb1ip1 Ccnd1 Ccnd2 Ccng1 Ccnl2 Ccnyl1 Ccp110 Ccr1 Ccr3 Ccr9 Cct3 Cct6a Cd163 Cd302 Cd38 Cd3e
Cd5 Cd52 Cd6 Cd70 Cd79a Cd84 Cd96 Cda Cdc23 Cdc37 Cdc42ep4 Cdc42ep5 Cdc50b Cdc7 Cdca7l Cdcp1 Cdh23 Cdk12 Cdk2 Cdk5rap3 Cdk6 Cdk9 Cdkn1c Cdkn2c Cdr2l
Cdv3 Cel Cenpe Cenpp Cenpt Cenpv Cep135 Cep152 Cep20 Cep68 Cep70 Cep85 Cep95 Cers2 Ces4a Cetn2 Cfap36 Cfap410 Cfp Cgas Cgn Chchd3 Chmp2b Chmp5 Chp1
Chst10 Chst12 Ckb Cldn12 Cldn15 Cldn7 Cldnd2 Clec12a Clec5a Clec7a Clip3 Clk1 Clybl Cmklr1 Cmpk2 Cmtm4 Cmtm8 Cmtr2 Cnfn Cnih1 Cnot12 Cnpy3 Cnpy4 Cntln Cntnap1
Cntnap2 Coa4 Cobll1 Col18a1 Col1a1 Col6a2 Col6a3 Col7a1 Col9a2 Colec12 Colq Commd10 Commd8 Coprs Coq10a Coq2 Coro6 Cox19 Cox7b Cpa5 Cpeb4 Cplx1 Cpne1 Cpne8 Cpsf4
Cpt1b Cpt1c Cr2 Crat Crebbp Crip1 Crip2 Crispld2 Crlf3 Crocc Crtap Crygs Csad Csf3r Csnk1e Csnk1g2 Cst6 Cstf2 Ctc1 Ctif Ctla4 Ctnnal1 Ctnnb1 Ctsf Ctsk
Ctsl Ctsz Cubn Cul5 Cwc27 Cxcl12 Cxcl3 Cxcr1 Cxcr2 Cxcr6 Cyb5d1 Cyb5r4 Cyfip2 Cyp20a1 Cyp2r1 Cyp2s1 Cyrib Cyth4 Daglb Dars2 Dazap2 Dbn1 Dchs1 Dck Dcun1d1
Ddit4 Ddt Ddx10 Ddx24 Ddx49 Ddx6 Ddx60 Def8 Defa31 Dennd2c Dennd3 Denr Deptor Dera Dgat1 Dgcr6 Dgka Dhdh Dhrs1 Dhrs13 Dhrs4 Dhrsx Dhx58 Dido1 Dip2b
Dipk2a Dis3l Dixdc1 Dlat Dld Dlk2 Dll1 Dmac1 Dmac2l Dnaaf5 Dnah1 Dnaja4 Dnajb11 Dnajb12 Dnajb2 Dnajc12 Dnajc25 Dnajc3 Dnhd1 Dnm1 Dnm1l Dock7 Dock9 Dok2 Dok4
Dolk Dph2 Dpp3 Dr1 Drap1 Dsc2 Dtd2 Dtx3 Dtx3l Dus3l Dusp1 Dusp14 Dynlrb1 Dyrk1a Dyrk3 Dysf E2f3 E2f5 Eaf2 Ebna1bp2 Echdc2 Ecrg4 Eef1a2 Efemp2 Efhd1
Efna1 Egr1 Eif2ak2 Eif2b3 Eif3a Eif4g3 Elane Elapor1 Ell2 Elovl1 Elovl4 Emc1 Emc7 Emd Eml2 Eml3 Enc1 Endog Eng Eno2 Eno3 Enox2 Epas1 Epc1 Epha1
Ephb6 Epm2a Epm2aip1 Epn2 Epsti1 Erich1 Erp27 Esf1 Esr1 Etfa Etnk1 Evl Exosc3 Exosc6 Extl2 F12 F13a1 F2rl1 Faah Fads3 Fahd2a Fam174a Fam181b Fam184a Fam193b
Fam234a Fam241b Fam3a Fam43a Fam91a1 Fan1 Fancd2 Fance Fars2 Fastkd2 Fbln5 Fbn2 Fbxl15 Fbxl16 Fbxo2 Fbxo28 Fbxo44 Fbxo6 Fcer1a Fcho1 Fcrl1 Fcsk Fdxr Fech Fermt3
Fez1 Fez2 Ffar2 Fgd2 Fgd3 Fgf11 Fgf9 Fgfrl1 Fhl1 Fhod1 Filip1l Fkbp1a Flot1 Flt4 Flvcr2 Flywch1 Fnbp4 Fndc11 Folr2 Fos Foxc1 Foxd1 Foxd2 Foxo4 Fpr-rs7
Fpr1 Fpr3 Frmd3 Frmd4a Frmd6 Frs3 Fsd1 Fubp1 Fuca2 Fuom Fxyd1 Fxyd2 Fxyd5 Fxyd7 Fyco1 Fyn Fzd3 Gabbr1 Gal3st4 Galk1 Galk2 Galnt1 Galnt13 Galr2 Gamt
Gar1 Garre1 Gask1b Gbe1 Gca Gcat Gchfr Gdi2 Gdpd3 Gdpd5 Gemin6 Gfi1 Gfm1 Gfod2 Gimap8 Gls Gls2 Glul Gmip Gna11 Gnb4 Gng8 Gnl1 Gnl3l Gnrh1
Golga7b Golim4 Golt1b Gosr2 Gpat3 Gpatch4 Gpc2 Gpn1 Gpr137b Gpr171 Gpr183 Gpr34 Gpr68 Gpr84 Gprasp2 Gpx3 Grin3b Grk5 Grwd1 Gse1 Gspt2 Gstm2 Gstm5 Gstm7 Gsto2
Gtf2b Gtf2e1 Gtf2f1 Gtf2f2 Gtf2h3 Gtf2ird1 Gtf2ird2 Gtf3c6 Guf1 Gzma Gzmk H2aj H2bc12 H2bc14 H2bc15 H2bc21 H2bc6 H3c13 Habp4 Hacd2 Hamp2 Hapln4 Havcr2 Hax1 Hcfc1
Hcfc1r1 Hcn3 Hdac3 Hddc3 Hdgf Hdhd3 Heatr3 Hebp1 Hemk1 Hes5 Hesx1 Hint3 Hip1r Hk3 Hmgcl Hmox1 Hnmt Hnrnpa3 Hnrnpdl Hook2 Hoxb7 Hpse Hsd17b6 Hsf4 Hsp90aa1
Hspa2 Hspa4 Hspa9 Hsph1 Htra1 Hyou1 Ibtk Icam1 Icam2 Icam4 Icam5 Icos Id2 Id3 Idh1 Idh2 Ier3ip1 Ier5 Ifi27l2b Ifi35 Ifi44 Ifih1 Ifit1bl1 Ifit3 Ifitm1
Ifitm2 Ift25 Igf2bp2 Igsf6 Il16 Il18r1 Il18rap Il1a Il24 Il3ra Il6 Il6st Ilf3 Impa1 Impdh1 Ino80d Inpp4b Insig1 Ints2 Ints7 Ipo4 Ipo7 Iqcg Iqck Iqgap3
Irf1 Irf2 Irf3 Irf6 Isyna1 Itga2b Itga3 Itga4 Itga5 Itgam Itgb1bp2 Itgb7 Itm2c Itpa Itpkb Itpr3 Izumo4 Jag2 Jaml Jarid2 Jchain Jsrp1 Jup Kank3 Kat6b
Kat8 Kcnd1 Kcng1 Kcnh3 Kcnj5 Kcnk13 Kcnma1 Kcnmb1 Kcnn4 Kctd17 Kctd21 Kdelr2 Khnyn Kif5b Kifc2 Kir3dl1 Kiss1r Klf12 Klhdc1 Klhl22 Klhl9 Klrg1 Kmo Kmt5c Kpna3
Kri1 Krt72 Krt73 L3hypdh L3mbtl3 Lacc1 Lactb Lad1 Lama5 Lamc1 Lamtor4 Lancl2 Lap3 Laptm4b Larp7-ps Lcat Lclat1 Lcn12 Ldlr Lgals6 Lgals9 Lig1 Lilra5 Lin9 Llgl1
Lmbr1l Lpcat4 Lpin1 Lrch4 Lrfn4 Lrg1 Lrig1 Lrp8 Lrrc1 Lrrc20 Lrrc28 Lrrc56 Lsm1 Lsm12 Lsp1 Lst1 Lta4h Ltbp4 Ltc4s Ltk Lxn Ly9 Ly96 Lypd3 Lypla1
Lzic Lztr1 Lzts1 Lzts3 M6pr Mad2l1 Mad2l2 Maged1 Maged2 Mak16 Mamdc4 Mamld1 Man2a2 Man2b2 Man2c1 Maoa Map3k12 Map3k20 Map3k6 Map3k7cl Map4 Map4k1 Map4k2 Mapk1 Mapk3
Mapk6 Mapk8ip3 Mapre3 Marcksl1 Marco Mars2 Mast4 Mbd6 Mboat7 Mccc2 Mcemp1 Mcm4 Mcm5 Mcm7 Mctp1 Mdc1 Mdm4 Me1 Me2 Mecp2 Med27 Med4 Meis3 Mep1a Mesp1
Metrn Mettl1 Mettl17 Mex3b Mex3c Mfge8 Mfsd1 Mgat4a Mgll Mgp Mib2 Mical1 Micos13 Mipep Mlec Mllt11 Mllt6 Mlph Mmadhc Mmrn1 Mob1b Mon1b Morc4 Mospd3 Mpdu1
Mphosph6 Mpp1 Mpz Mpzl1 Mpzl2 Mrc1 Mrgbp Mri1 Mrpl12 Mrpl13 Mrpl15 Mrpl18 Mrpl24 Mrpl3 Mrpl30 Mrpl32 Mrpl42 Mrpl43 Mrpl50 Mrpl51 Mrpl54 Mrpl55 Mrpl9 Mrps17 Mrps21
Mrps35 Mrps7 Mrto4 Mst1 Mt3 Mtarc1 Mtch2 Mtdh Mthfd1 Mthfd1l Mthfd2 Mtif2 Mtm1 Mtmr11 Mtmr12 Mtr Mturn Muc1 Muc20 Mutyh Mvb12a Mvd Mx2 Mxd1 Mxd3
Mxra7 Myadm Mycbp Myh10 Myh3 Myl6b Myo10 Myo1a Myo1e Myo1g Myo5a Myo7a Myof Myom1 Mypop N4bp2l2 Naa10 Naaa Nabp1 Naga Nampt Nans Napa Napb Nbn
Nccrp1 Nckap1 Ndc1 Ndfip2 Ndrg2 Ndufa9 Ndufab1 Ndufb10 Ndufb5 Nectin3 Nedd4 Neil1 Nell2 Nfam1 Nfe2 Nfe2l3 Nfkbib Nfxl1 Nhlrc2 Nip7 Nipal3 Nipsnap2 Nkd2 Nktr Nlgn2
Nln Nlrp12 Nlrp2 Nmb Nme3 Nme4 Nmi Nmrk1 Noct Nog Nol6 Nomo1 Nop16 Nos3 Noxa1 Npas1 Npdc1 Nphp3 Nqo1 Nr1h3 Nr2f6 Nras Nrbp2 Nrgn Nrm
Nrp1 Nrp2 Nrsn2 Nrtn Nsdhl Nsmce1 Nsmf Nsun3 Nsun5 Nt5c3b Nt5dc2 Nt5m Ntn5 Ntng2 Nucks1 Nufip2 Nup205 Nup37 Nupr1 Oas2 Oas3 Ocel1 Odad3 Odc1 Olr1
Opa3 Oplah Opn3 Ormdl1 Ormdl3 Os9 Osbpl10 Osbpl1a Osgin1 Otud4 Otud5 Ovgp1 P2rx1 P3h1 P3h3 P4ha2 Pacsin1 Pafah1b3 Pafah2 Pak1ip1 Pam Pan2 Papln Paqr4 Parm1
Parpbp Parvb Parvg Pask Patj Paxx Pbdc1 Pbp2 Pcbd1 Pccb Pced1a Pcgf2 Pcnx2 Pcolce Pcsk1n Pcsk5 Pde12 Pde6h Pdhx Pdia6 Pdlim7 Pdrg1 Pdzd4 Pdzd7 Pelo
Pemt Pepf Pes1 Pfkfb4 Pfkm Pfkp Pfn2 Pgap3 Pgd Pgghg Pgls Phactr1 Phf13 Phf19 Phldb1 Phykpl Pi4k2b Pias3 Pidd1 Piezo1 Pigw Pik3ap1 Pilrb2 Pir Piwil2
Pkn3 Pla2g4b Plaat3 Plac8 Plcd1 Plcg1 Plek2 Plekha4 Plekha5 Plekhb1 Plekhf1 Plekhf2 Plekhg2 Plekhg3 Plekhg4 Plekhh2 Plk4 Plod1 Plod3 Plpp3 Pltp Plxdc1 Plxna3 Plxnb1 Plxnc1
Pmch Pmel Pmf1 Pmp22 Pnma2 Pno1 Pnoc Pnp Pnpla7 Pnpt1 Podxl2 Pofut2 Poglut3 Pold3 Pold4 Pole3 Polr1c Polr2d Polr3d Polr3f Pomgnt2 Pomt1 Pou2f1 Pou4f1 Ppcs
Ppdpf Ppfia3 Ppid Ppig Ppil3 Ppm1d Ppm1n Ppp1r12c Ppp1r13l Ppp1r16b Ppp1r35 Ppp1r3f Ppp1r9b Ppp2cb Ppp2r3c Ppp4r4 Prc1 Prdm8 Prg2 Prickle1 Prkaa1 Prkab2 Pros1 Prpf3 Prpf38a
Prpf4b Prr14 Prr7 Prrt2 Prrt3 Prxl2a Prxl2c Psma4 Psmb5 Psmd11 Psmd14 Psmg1 Psrc1 Pstpip1 Ptafr Ptgs1 Pth2 Ptk2 Ptov1 Ptpn7 Ptrhd1 Pttg1 Pudp Pum3 Pus1
Pus7 Pvrig Pwwp3a Qdpr Qpct Qtgal Qtrt2 R3hdm1 Rab11fip1 Rab11fip5 Rab24 Rab2a Rab38 Rab3il1 Rab3ip Rab5c Rabac1 Rad51ap1 Rad9a Radx Rala Ralgps1 Rap1a Rap1gap Rap2a
Rapgef3 Rarres1 Rasal1 Rasgef1a Rasgrp3 Rassf4 Rassf7 Rb1 Rbm18 Rbm28 Rbm33 Rbm34 Rbm48 Rbmx Rbmxl1 Rbp7 Rbx1 Rcn1 Rcor2 Rcor3 Rdh13 Rdh5 Rec8 Reck Reep6
Relb Rell2 Rem2 Resf1 Rexo5 Rfc3 Rgl2 Rgs11 Rgs16 Rgs19 Rhbdd2 Rhebl1 Rhno1 Rhoc Rhoq Rhot2 Rims3 Ring1 Riox1 Ripk3 Rmdn1 Rnase4 Rnaseh1 Rnf135 Rnf144a
Rnf144b Rnf157 Rnf216 Rnf24 Rnft2 Rnh1 Robo3 Rogdi Rp2 Rpe Rpf2 Rpgrip1 Rpl37rt Rpl39l Rpp40 Rps21 Rps23 Rps6ka4 Rps6ka5 Rras Rrp12 Rrp15 Rrs1 Rsbn1l Rsrp1
Rtca Rtl6 Rtn2 Rtp4 Rundc1 Rundc3a Ruvbl2 Samd14 Samhd1 Samtor Sap30l Sapcd2 Sar1b Sarm1 Sbno1 Scarb1 Scarf2 Scg3 Scimp Scmh1 Scnn1a Scpep1 Scyl2 Sdcbp Sec31b
Secisbp2 Selenof Selenom Sema4f Septin10 Septin3 Septin4 Septin6 Serpinb8 Serpine2 Serpini1 Sertad1 Setdb2 Sfpq Sgce Sgk1 Sgk3 Sgpl1 Sgsm2 Sgsm3 Sh2d2a Sh2d3c Sh3bgrl2 Sh3bp4 Sh3glb1
Sh3rf1 Shisa2 Shtn1 Sidt2 Sigirr Siglecl2 Sik1 Sike1 Sipa1l2 Sirpa Sirt4 Six5 Skap1 Slamf8 Slc16a11 Slc17a7 Slc18a1 Slc18b1 Slc1a3 Slc1a5 Slc20a2 Slc22a17 Slc25a14 Slc25a16 Slc25a23
Slc25a24 Slc25a34 Slc25a37 Slc25a39 Slc25a40 Slc25a46 Slc26a6 Slc27a1 Slc29a1 Slc29a2 Slc29a3 Slc2a3 Slc2a8 Slc2a9 Slc30a1 Slc30a5 Slc33a1 Slc33a2 Slc35a2 Slc35b1 Slc35c1 Slc35d2 Slc35f6 Slc36a1 Slc37a4
Slc38a6 Slc38a7 Slc41a3 Slc43a1 Slc44a1 Slc45a3 Slc49a4 Slc6a6 Slc7a11 Slc9a9 Slco2b1 Slco4c1 Slk Smad3 Smap1 Smarcb1 Smarcd3 Smc2 Smpdl3b Snai3 Snap23 Snhg11 Snrnp70 Snrpc Snrpd1
Snrpf Snrpn Snx20 Snx22 Snx4 Snx5 Sod2 Son Sort1 Sowahc Sox12 Sox8 Sp100 Sp140 Spag7 Sparc Spast Spats2l Spcs2 Spcs3 Speg Spg7 Spib Spink2 Spon1
Spry1 Spryd4 Spsb1 Spsb2 Spsb3 Sqstm1 Srm Srp72 Srpk2 Srprb Srrm2 Srrt Ssh3 St6gal1 St6galnac6 Stab1 Stag2 Stag3 Stard10 Stard5 Stat4 Steap3 Sting1 Stmn3 Stpg1
Strada Strap Stx16 Stx1a Stx7 Sub1 Sucla2 Sucnr1 Sugp2 Sulf2 Susd1 Susd3 Susd4 Sv2a Swap70 Syncrip Syne4 Syngr1 Syngr3 Synm Syp Syt11 Sytl1 Sytl2 Sytl3
Szt2 Tacc3 Taf1b Taf1c Taf1d Taf5l Tafa1 Tango2 Taok1 Tbc1d10c Tbc1d20 Tbcd Tbl1x Tbl1xr1 Tcea2 Tcea3 Tceal9 Tcfl5 Tcirg1 Tcp1 Tead2 Tecr Telo2 Tent2 Tent5c
Tepsin Tfrc Tgm2 Them6 Thrap3 Tigar Timm10 Timm21 Tjp3 Tkfc Tlcd3b Tlr2 Tm2d1 Tm4sf19 Tm6sf1 Tm7sf2 Tmc4 Tmcc2 Tmed7 Tmem106c Tmem126a Tmem140 Tmem141 Tmem144 Tmem145
Tmem14a Tmem158 Tmem169 Tmem175 Tmem192 Tmem26 Tmem268 Tmem44 Tmem45b Tmem50b Tmem52b Tmem59l Tmem71 Tmem74b Tmem9 Tmem94 Tmod4 Tmub1 Tmx1 Tmx2 Tnfrsf17 Tnfrsf1b Tnfrsf21 Tnfrsf25 Tnfsf13
Tnfsf4 Tnk2 Tnnt1 Tnpo1 Top3b Topbp1 Tor3a Tor4a Tpm2 Tpm4 Tpst1 Trabd Traf3ip3 Trak1 Trappc8 Trib2 Trib3 Trim37 Trim46 Trim69 Trim7 Trip10 Trnp1 Trnt1 Trpc1
Trpm4 Trpt1 Trpv2 Tsen2 Tsen54 Tshz3 Tspan13 Tspan3 Tspan32 Tspan4 Tspan7 Tspan9 Tspyl2 Ttc13 Ttc21a Ttc27 Ttc39c Tuba1a Tuba1b Tuba1c Tubb3 Tubb4a Tubb4b Tubg2 Tuft1
Tut1 Tut4 Txlnb Txndc15 Txndc17 Tyk2 Ubac2 Ube2k Ube2l3 Ube2n Ubfd1 Ubqlnl Ubtd1 Uchl3 Uckl1 Ucp2 Ufc1 Ufm1 Ugdh Uggt1 Uhmk1 Ulbp1 Ulk1 Unc45a Ung
Upk1a Upp1 Uqcrc2 Urb2 Usf2 Usp13 Usp18 Utp18 Utp23 Uvrag Vamp1 Vamp3 Vamp5 Vasp Vbp1 Vcl Vcp Vps29 Vps35 Vps35l Vps9d1 Vrk1 Vwf Wac Wdcp
Wdr12 Wdr27 Wdr33 Wdr54 Wdr59 Wdr6 Wdr77 Wdr90 Wdsub1 Wfs1 Wnt1 Wnt10a Wnt10b Wrap73 Wsb2 Wtap Xpc Xpnpep2 Xpo1 Yaf2 Yif1b Yjefn3 Ypel1 Ypel3 Ypel4
Ythdc1 Zap70 Zbtb16 Zbtb21 Zbtb3 Zbtb48 Zbtb5 Zdhhc11 Zdhhc19 Zdhhc24 Zfand2b Zfp2 Zfp90 Zfx Zfyve16 Zfyve21 Zgpat Zmiz2 Zmpste24 Zmynd10 Zmynd11 Zmynd15 Zmynd19 Znhit2 Zp3
Zpr1 Zscan18 Zscan29

Study: GSE30933
